# CPC006 A375 24H-fk506-22.2

Organism: Homo sapiens
Source: Enrichr library LINCS L1000 Chem Pert
Set type: genes differentially expressed after treatment with a drug or compound
Resource: https://clue.io/

Up-regulated or higher (33):
- DUSP7 (dual specificity phosphatase 7)
- KIAA0319L (KIAA0319 like)
- CDHR1 (cadherin related family member 1)
- SOS2 (SOS Ras/Rho guanine nucleotide exchange factor 2)
- EXOSC4 (exosome component 4)
- FSD1 (fibronectin type III and SPRY domain containing 1)
- ASRGL1 (asparaginase and isoaspartyl peptidase 1)
- NR0B1 (nuclear receptor subfamily 0 group B member 1)
- NPRL3 (NPR3 like, GATOR1 complex subunit)
- CBLL1 (Cbl proto-oncogene like 1)
- C2CD5 (C2 calcium dependent domain containing 5)
- CDH3 (cadherin 3)
- NPM1 (nucleophosmin 1)
- ENDOU (endonuclease, poly(U) specific)
- MLEC (malectin)
- MAPRE3 (microtubule associated protein RP/EB family member 3)
- OGT (O-linked N-acetylglucosamine (GlcNAc) transferase)
- ITGB1BP1 (integrin subunit beta 1 binding protein 1)
- PAX4 (paired box 4)
- ECPAS (Ecm29 proteasome adaptor and scaffold)
- YME1L1 (YME1 like 1 ATPase)
- PLCE1 (phospholipase C epsilon 1)
- IFNAR1 (interferon alpha and beta receptor subunit 1)
- CYP2E1 (cytochrome P450 family 2 subfamily E member 1)
- IFT122 (intraflagellar transport 122)
- CCNH (cyclin H)
- CCDC144A (coiled-coil domain containing 144A)
- NR0B2 (nuclear receptor subfamily 0 group B member 2)
- TADA3 (transcriptional adaptor 3)
- IDUA (alpha-L-iduronidase)
- SMYD3 (SET and MYND domain containing 3)
- CAPG (capping actin protein, gelsolin like)
- MPZL1 (myelin protein zero like 1)

Down-regulated or lower (12):
- AOAH (acyloxyacyl hydrolase)
- BGN (biglycan)
- CA12 (carbonic anhydrase 12)
- CALCRL (calcitonin receptor like receptor)
- CIB2 (calcium and integrin binding family member 2)
- CPS1-IT1 (CPS1 intronic transcript 1)
- CYP51A1 (cytochrome P450 family 51 subfamily A member 1)
- DHRS2 (dehydrogenase/reductase 2)
- EPOR (erythropoietin receptor)
- FXYD5 (FXYD domain containing ion transport regulator 5)
- NOP14-AS1 (NOP14 antisense RNA 1)
- RPN1 (ribophorin I)
